Organism: Homo sapiens
Source: Enrichr library LINCS L1000 CRISPR KO Consensus Sigs
Set type: genes differentially expressed after knockdown, knockout, mutation or overexpression of the named gene
Resource: https://maayanlab.cloud/sigcom-lincs/#/Download

Up-regulated or higher (243):
ACTG2, RPA3, AOX1, GGH, KRT23, NAB1, HMGN1, LDB3, EIF4EBP2, LPAR1, ASPH, LAMP5, IDO1, SCGB2A1, EIF4EBP1, COL3A1, CPVL, RTN2, ASB9, VPS35, IFI44, SLCO3A1, TRIM14, POLE2, GNAS,
TRMT112, PDLIM2, TAF9B, MRPL15, UXT, IFIT5, RPP30, DKK2, MGST2, ANXA4, DKK1, CRELD2, LY6E, ANK3, ACTA2, BBX, LIMCH1, HOMER1, PSMD10, MYBPC1, RASSF2, GNG11, CGA, ENPP1, SCGB1D2,
CP, ALG8, IMPA2, TIMM22, TNFAIP6, GAS1, CCDC90B, AK4, LYPLA1, SLC2A10, PLLP, LANCL1, BAZ1A, PRPS2, COPS7A, PLK1, HBB, CX3CR1, HAL, AKR1C3, ITM2A, TPBG, DCPS, MARCKS, AP3S1,
PTGIS, GBP1, SLC15A2, PEG3, EEF1A2, GATM, UQCR10, ZNF512B, IFIT1, CHN2, EIF2S3, NUDT21, ARHGAP32, KRT10, SPARC, VCL, PLAC8, MEIS1, RHOBTB1, SLC35G2, LSM5, PDE4B, DLK1, CSPG5, RNF167,
THYN1, MRPS11, AGTR1, NLGN4X, PQBP1, MAP7, UBE2C, CASP2, PUDP, TSPAN3, PIP4K2A, UBR7, CXCL12, HSPA8, MAGEA3, ALPL, LYRM1, ATRAID, PODXL, CNIH1, SKP1, FERMT2, TFPI, PLPBP, LOXL2,
NSG1, P4HA1, LPL, STAT5B, FNBP1, PDLIM3, FSTL1, CXCL14, STAR, NDUFB5, PPA1, SNX3, PRKCA, RPN2, SCGB2A2, SAMHD1, CA2, NPY1R, CDK1, CCNG1, RCN2, STT3A, ASRGL1, TF, SELL,
NDUFA8, PRDX4, FRZB, SLC25A15, FABP4, MSX1, GSTM3, ADO, ENO3, KYNU, MCTS1, TDP1, PRIM1, HNMT, LAGE3, PCOLCE2, ANAPC13, CD302, GREB1, HINT1, ANXA6, MDH1, LSM3, PRKD3, HIGD1A,
SLC39A8, SHQ1, TOB1, PADI2, MAGEA6, CD36, ASAP1, COX7C, ABCA8, CLU, CCND1, TIMM17B, IFI6, GPM6A, DNAJA3, PSMA7, NDUFC1, NDN, ENSA, CPS1, IFI27, RECK, TYRP1, HSDL2, RNASEH2A,
CNOT7, ERLIN2, DPYD, GLUD1, ASH2L, SNRPG, AKR1B10, AQP3, ADH5, CRABP1, U2AF1, ZFPM2, HNRNPL, MRPS16, SNAI2, DEFB1, ICAM3, HERC5, ALCAM, SELENOW, SLC4A4, KCNE4, PKIA, LGALS3BP, PJA2,
LAMC1, ADAMTS5, LAPTM4B, LMO2, CCT4, NDUFAF3, HSD17B2, SGK1, RBMS1, NXT2, STS, PTHLH, GNG5, POLR2I, LIPA, SCML1, COLEC11, PIGP

Down-regulated or lower (241):
CNPPD1 NSDHL SPRR2B MZB1 TUT7 TACSTD2 ATP1B1 NAPA RHCG SYBU TPD52L1 PTK2B CD55 JAG1 TENT5C LTB TACC2 UCHL1 JCHAIN INHBA ABCF1 FADS2 CTSZ ABI1 HDAC5
APOC1 SEC62 IFRD1 RSRC2 ELN PLXNA3 NMB RETREG1 RHBDF1 AMDHD2 DMPK ACSL1 PIEZO1 MAPKAPK2 CDK14 LSR CIRSR NCOR2 SIRT3 KRT15 CRNN ICAM1 PIN1 ACADVL SCD
MED13 TSPAN1 HERPUD1 SLC7A1 SFRP4 CYP1A1 ABCA3 TNFRSF17 HBEGF CD151 DNAJB9 MATN2 IPO13 CA12 IRF6 PGGHG CD81 ZNF195 GCLC GOLIM4 MT1X DNAJC2 ABCC3 CDC34 EFNB2
TFB2M UGCG CSK SQSTM1 OGA MICU2 LTF CTBP2 CLDN4 RANBP2 ECHDC2 POU2AF1 ARL4A PALM VPS4B WDR7 IGFBP2 CCN2 MTPAP FRS2 EGR1 SNRNP70 SATB2 TNFRSF21 ATF3
MMP14 MICAL1 MAGEA4 RAMP1 FIS1 SCNN1A HLA-DQA1 FOXD1 PPM1A BPGM ENO2 ARHGEF3 EMP1 MED15 MYO1D LRRC42 STAP2 ARG2 TPST2 TXNDC9 UBE2J1 PPP1R15A CD37 SPAG1 TUBB3
PRR36 STK38 GATAD1 LYN BCL2L1 CKB KIF5B AEBP1 REG1A CD79A DDIT3 KCTD5 ASNS NOL8 TGM2 RNF19B RHOB ITM2C PAX5 FGD6 MBTPS1 YIPF3 DSP CPSF4 FADS3
FAM193B GOLM1 PPFIA1 ARID1A RNF128 MAZ PRUNE2 USP47 CHIC2 ARHGDIB EIF2AK3 BCL7A ZNF394 CD9 MAD1L1 PLTP TPSB2 PDCD4 PIK3CA HSPA6 MGP GALNT3 ELL2 OGFRL1 ALDH1A1
MERTK CD44 TARBP1 SCEL OS9 EIF5B BLNK LEF1 RRBP1 GAS6 NUPR1 RAB25 SERINC5 NDRG1 TGFA TFF3 CERS6 SIAH2 PXN SOD2 MYO6 BTG2 PERP DEPP1 TUBB2A
CHD8 RIT1 YME1L1 CD2AP AKAP9 MLXIP SMG7 PER1 ZKSCAN1 MAP7D1 USP3 ZSCAN18 CLIP2 VAMP8 CHI3L1 ECM1 GADD45A CAPG HSPB1 GSPT1 PCP4 CHAC1 ZNF331 SMAD7 TBC1D2
MICAL3 PRKD2 SLC7A5 MUC4 SLC35D1 ANKRD10 RCBTB1 DNAJB2 CDK6 CIZ1 TPSAB1 KLHL24 CYP1B1 UBXN6 HMGB1 GEM

Gene list: PTGER1
